# BRD-K29506255_NCGC00185087-01_HT29_6.0_h_10.0_um

Organism: Homo sapiens
Source: Harmonizome dataset LINCS L1000 CMAP Signatures of Differentially Expressed Genes for Small Molecules
Set type: small molecule perturbation
Association: gene-small molecule associations by differential expression of gene following small molecule perturbation
Measurement: gene expression by L1000 assay

Increased expression (35):
HLA-DQA1, ECM1, HERPUD1, CELF2, SLC47A1, S100A7, ETS2, IL1RN, CDC42, FEM1B, RYBP, RAB11FIP1, RRP12, PELI1, QKI, FN1, 1060P11.3, TACSTD2, ATF3, SAMSN1, CLPX, JAG1, NCF2, ACKR3, GGH,
TNFSF10, HSD17B6, GTPBP8, HSPA1A, ELOVL4, ORM1, H4C3, NRIP1, IDS, EMP1

Decreased expression (34):
DHRS2, TCN1, FUT8, TCFL5, SFRP1, SERPINE2, PPARG, DENND2D, TFPI2, MACF1, CXCL5, ETV5, FHL2, UBE3C, PFKP, TGFBR3, JMJD6, JADE2, RXYLT1, PLAAT3, ZHX2, TOX3, DST, RGS2, BHLHE41,
SCG5, TENT5A, PRKACB, CDC25B, GNAS, TSPAN8, PTGS2, TFF1, NMT1
